# CRCGN012_HEPG2_24H:J22

Organism: Homo sapiens
Source: Harmonizome dataset Carcinogenome Chemical Perturbation Carcinogenicity Signatures
Set type: small molecule perturbation
Association: gene-small molecule perturbation associations by differential expression of gene following small molecule perturbation
Measurement: gene expression by L1000 assay

ethyl 2-{(3z)-6-(ethylamino)-3-[(z)-ethylimino]-2,7-dimethyl-3h-xanthen-9-yl}benzoate hydrochloride 2.56 um perturbation at 24 h in HEPG2 (Carcinogenome)

Increased expression (489):
CDPF1, TXNRD1, INPP1, TIMP2, POLD4, MICALL1, LRP10, UBQLN2, FOSL1, LCN2, IGFBP3, EIF4EBP1, GPER1, MVP, STX1A, ARHGEF2, MTHFD2, TIMM9, SQSTM1, RELB, DDIT4, ADO, BZW2, GFPT1, PTPN12,
PPP2R3C, PPARG, NR1H2, IER3, TRIB1, MYC, ABHD4, IL4R, CLPX, AARS1, ZFP36, VAT1, SARS1, PRAF2, ATP11B, ABL1, CAMTA2, EGR1, ACOT9, MAPKAPK2, PPARD, GSTZ1, SMIM40, DNAJB2, DSG2,
CAB39, SQOR, GPATCH8, PCK2, YARS1, RAB11FIP2, TMEM156, FPGS, CASC3, ADGRE5, ATOSB, IGF2BP2, JOSD1, ADPRM, ATF6, FHL2, RALB, TOMM34, OSGIN2, SYNGR3, CIAO3, PHKA1, SHB, DRAP1, TESK1,
TGFB1I1, PNKP, SNX6, CNPY3, SYF2, NT5E, WDR13, NUP58, GIPC1, HERPUD1, MAFF, INPP4B, GTF2E2, ITGB5, ITGA5, PYGB, TICAM1, FBXO7, PRR15L, RNF113A, GFOD1, ASCC3, PMAIP1, PHLDA2, NPC1,
EPS8L3, PRKCQ, SNAP25, SPATA7, UGDH, SOX4, ZYX, SHC1, ZFAND1, CSNK1E, LGALS8, AXIN1, CEBPB, HSD3B1, GLRX, PLA2G4C, CLIP4, MMAB, FRS2, DUSP3, PLEKHM2, MTERF3, SNW1, PPIE, TP53BP2,
DENND4C, TARS1, NUDT9, CDK7, NANOS3, RPS6KA2, EPHA3, MUC13, ARL14, SMAD3, ATXN3, LORICRIN, NFKBIB, C2CD2, SERPINB7, CCNB1IP1, IARS1, PRKCD, KXD1, SLC67A1, POLH, CDC42BPB, SMG5, CST1, NFKBIE,
TBC1D15, TNIP2, PSG2, FAABTP, RIPPLY2-CYB5R4, TUT7, RFNG, RAB3B, CDKN1B, POF1B, CARS1, LGALS4, GDI1, KLHL21, P2RY10, FOXO4, ARHGAP22, CGRRF1, LOC128125814, GET1, PLEKHA1, NKIRAS2, BMAL2, YIPF4, CEBPG,
KYAT3, TM4SF20, N4BP3, HSD3B2, BCL7B, NABP1, SRC, KDM6B, LTBR, RPE65, TXNL4B, DYNLT1, BDH1, PSPC1, SH3GLB1, LARP6, CHIC2, PDGFA, AIRIM, PIBF1, SERPINB8, MAP7D1, H2BC21, GRIN2C, DRD1,
AP4E1, TERF2IP, HTRA1, CST2, GNL2, HSPBAP1, CLIP1, CDK17, ZBTB6, YY1AP1, NIT1, SMURF1, CCDC68, KIFBP, TDRD3, ZZZ3, ATP6V1E1, FOXD1, CEACAM1, R3HCC1L, VEZT, TRAPPC14, MAGIX, IL37, ASCC1,
ATF4, TM4SF4, EXOC5, PLK3, ARMH3, ZFP69B, DIPK1A, MYO1D, MAP1LC3B, HTATIP2, VPS26A, STAP2, ZBTB35, TIGD6, EIF3D, LPGAT1, CERS6, PPP3CC, EXOC6B, IL5, B3GNT3, GARS1, PLOD3, RB1CC1, CTNNAL1,
ABCG1, EIF2B2, SBDS, OLA1, ECD, GABPB1, CYP19A1, TJAP1, RPP38, SLAMF8, SAA2, FBXO28, ELOVL1, DNASE2B, KLHL36, MAG, SPSB1, MAPK12, SLC35A3, ZNF574, UEVLD, ATP8B4, UBE2Q1, GTF2H1, FABP2,
HOPX, NGRN, GADD45A, TFE3, SPATA2L, ZNF195, RIOK3, YIPF3, PVR, GTPBP2, SPAG1, ARL8B, GNA13, CDC42EP1, DDX10, VPS4A, ALAS1, C6orf89, RRS1, SDC4, CNTNAP3B, MNAT1, SUN2, IPO13, MBTD1,
DUSP6, RHOG, ZNHIT6, RAP1GAP, WARS1, PSMD7, TMEM50A, ADAM9, HECTD3, CSGALNACT2, UPP1, COMMD3, ZNF804A, CLTB, CPM, ETHE1, ELL2, RUFY1, NOL8, ZNF141, SLC35D2, PPP1R2, CST4, ST18, PXDC1,
CHMP4B, BDKRB2, WIPF1, TRPC6, BUD31, ULBP1, STEEP1, ITGAV, GTF3C3, CMKLR2, RNF6, MNT, ARAP2, DOP1B, LCOR, EREG, LAD1, DUSP5, CREM, SERPINB2, ELANE, EIF5A2, HMGCL, SULT1C4, CCNJ,
SLC38A2, GPC1, TAOK3, DENND4A, CLDND1, RTCA, IER2, CLEC5A, ALOXE3, SREK1IP1, HNRNPUL1, ZNF410, EPS8, MBNL2, RCBTB1, MTMR6, CA6, CCDC144A, PFDN2, TSG101, PPP1R13L, KPNA4, MOSPD1, FXYD5, NBR1,
SNX16, INVS, ZC3H15, DHRS3, UNC13A, UFM1, CEACAM6, SLC26A4, WBP4, FLOT1, VAC14, UBXN7, CBARP, ACAP2, KCNJ3, MAFG, KCNK1, TERF2, METTL25B, PPDPF, VNN1, BCL2L13, ZNF358, BRSK2, TFF2,
SUPT3H, IRAK1, GUCY2C, YME1L1, ARFGAP3, ACTR10, SH2B3, ASNS, LSG1, RNF220, ITPKC, APOBEC3F, CD55, DTWD1, DMTF1, CASK, PHC2, UBR4, RPL18A, CRK, BECN1, SLC68A1, SLC1A5, PAFAH2, MOG,
STON1-GTF2A1L, RFK, RBMX2, PURG, SMTN, MAD2L1BP, VEGFA, ANKRA2, KIAA0513, GBA1, GPBP1L1, NT5M, SOCS2, OLAH, MTMR11, TEAD3, DNAJB5, CYP20A1, AARSD1, CDH8, MFNG, TMEM144, RRAGC, ATG14, VIPAS39,
HSD11B1, IL15RA, SOX30, UTP14A, EVI2A, CACNA1C, WASHC5, KIF26B, TMUB2, KLRC1, STAM2, MLH3, SLAMF7, PPP1R15A, MEF2D, MAN2A1, ATG2B, ZNF585B, NDUFAF4, GNG12, LRFN4, GNPAT, DNAJA3, DFFA, PROCR,
REL, GNAT3, H2AC6, MSTN, RAB8B, TNFRSF9, H2BC6, RAB23, IRAK4, HGS, VPS52, JHY, TMC5, ATP4B

Decreased expression (351):
NT5DC2, B4GAT1, LSM6, CD320, TCTN1, COG7, MYBL2, POLE2, ADI1, PGAM4, NUP85, FDFT1, STMN1, PGM1, ALDOC, HAT1, PARP1, PSRC1, HMGCR, PLK1, FGFR4, CCNA2, THAP11, PLEKHJ1, AURKB,
ZW10, TMEM109, MELK, ISOC1, POLR1A, CDK1, STUB1, PEG10, BLCAP, HMGCS1, GNAS, HMGA2, MLEC, SOAT2, HSPB1, BIRC5, G3BP1, SLC37A4, TMEM97, CCNB1, AKR7A2, CDC20, ASF1B, TARBP1, SUV39H1,
EPB41L2, TK1, GTF2A2, TRIP13, TOP2A, LRIG1, ICAM3, MIS18A, HADH, ECH1, PRCP, FEN1, TFDP1, TRAP1, TBC1D10C, CHEK2, AMDHD2, RPIA, PAFAH1B3, DDB2, SLC25A10, SNRNP25, DAG1, IARS2, PGRMC1,
MRPS7, RFC5, MAP4K4, BMP4, SNRPD3, NLRP2B, LDHD, MYCBP, PCCB, KIFC1, SLC2A6, ITGAE, MRPL12, ALDH7A1, RPA3, P4HA2, MYH10, GINS2, HACD3, TEDC2, EXT1, YKT6, GPS1, BST2, PSME2,
EED, PSMG1, TROAP, KDELR2, SHMT1, NNT, PAGR1, USP6NL, LBR, SH3D19, PDIA6, MCM10, STIMATE, CTSL, EGF, ABHD14A, PIK3R4, DSCC1, NCAPH, CDCA3, CENPA, TMEM106C, NUDT1, PXMP2, CCNF,
ORC6, CCNB2, CETN2, IDI1, CDC45, POP5, FZD4, LMNB1, TRMT5, PCYT2, SLC5A6, CDC25A, ANP32A, HSPA1A, SCAND1, NFKBIA, ST6GALNAC2, CRTAP, NCAPD2, PTGES3, VAV3, FUS, SRSF2, LIME1, SLC25A1,
ERBB2, GPC3, MSMO1, LSM3, CNNM3, WRAP53, DSN1, ZWINT, HNRNPM, PRPSAP1, FOXM1, UQCR10, COPS7A, CENPX, DUT, DHFR, CHAF1B, PDIA5, PARN, PLCB3, CFI, OIP5, KIF11, GAMT, CDC6,
KIF15, ICMT, POLR3K, SNX17, UBL5, FANCI, TEAD1, RFC3, CSAD, KIF4A, PCBD1, DPAGT1, HMGN2, TERT, CRELD2, CCND3, SCGB1D1, CHAF1A, DCPS, HMOX1, PYCR3, URB2, PPM1G, LOC102724594, RAD54L,
SRSF3, AURKA, ANAPC15, SS18L2, TM9SF2, CHMP6, PPP4C, HSD17B10, SERPINF1, ENY2, PDF, ARFIP2, KHK, UBE2G2, FMO1, MSH2, NASP, CENPS-CORT, MGST2, CCNG1, GNAI2, PCNA, COG4, SPAG5, MTARC1,
TCTA, H2AX, PSME1, PPIH, CLDN16, CCDC47, PIMREG, PTTG1, BCL7C, SOD1, POLA2, S100A4, SPDEF, ELAVL1, PCNT, CCNE1, RBM14-RBM4, TM7SF2, NDUFS3, ARHGAP19, HMGN1, PCDHB3, MYO5C, PKIG, MNS1,
GYS1, COQ7, HMGN3, ARL6IP1, MAD2L1, ATP5IF1, HNRNPA2B1, MCM5, LMAN2L, TUBA1B, NDUFB6, IFT81, PEBP1, ATP6V0E2, ZNF586, NDUFS6, UXS1, RFC2, SCAMP2, PPP1CA, FANCG, ALG6, SRSF7, ABCB6, CFAP20,
CLU, ZNF606, DERA, ZNF544, AMT, NPTN, SERPINH1, NISCH, ITGB1BP1, MCM4, TSPAN6, DHCR7, PRUNE1, BCKDHB, LSM5, SHQ1, AAAS, IDH1, POLE, FAM111A, SDF2L1, SLC39A7, SAMM50, DTYMK, DECR1,
NME4, CEBPA, CRYZ, ISOC2, UBE2C, TRIB2, SLC35H1, PPFIA4, ATP5PF, GTPBP3, KANSL1, GGA2, TMCO1, RHOT2, KPNA2, MRPL30, KCTD12, IL6, SYBU, ACAA1, SDHB, TUBB4B, GINS1, TUBA3E, TIMM8B,
CTSC, SNF8, ZNF248, PRR7, RMI1, SLC2A4RG, DCAF16, TARDBP, NUP93, PSMD10, CADPS2, TACC3, HMGB2, GLT8D1, ZNF443, ZNF266, CPNE3, TLE1, POLD1, TSEN2, ATP2B1, FIRRM, DLGAP5, CCS, GLB1,
DUSP9
